Organism: Homo sapiens
Source: Harmonizome dataset NIBR DRUG-seq U2OS MoA Box Gene Expression Profiles
Set type: drug perturbation
Association: gene-drug perturbation associations by differential expression of gene following drug perturbation
Measurement: gene expression by RNA-seq

Increased expression (4):
PPDPF, SERP1, PGP, MTA3

Decreased expression (1):
MYCBP

Gene list: CB-44-FA25_0.01uM
Dose=0.01uM, N-Tosyl-L-phenylalanyl chloromethyl ketone (Novartis, 439647)
Link: https://pubchem.ncbi.nlm.nih.gov/compound/439647
